Organism: Mus musculus
Source: Enrichr library Microbe Perturbations from GEO
Set type: genes differentially expressed after infection
Resource: http://www.ncbi.nlm.nih.gov/geo/

Up-regulated or higher (303):
1110038B12Rik, Ifit1bl2, Lypd8l, Bnip5, Abhd1, Abhd4, Acat1, Ace, Adamdec1, Akr1c19, Aldh18a1, Amn, Anxa13, Aoc1, Ap1s3, Apob, Apol7a, Atp11a, AW112010, BC021614, Bpgm, Btg1, Btnl2, C1qa, Calml4,
Camk2n1, Casp1, Casp4, Casp7, Casp8, Cat, Ccl21a, Cd74, Cdh1, Cdhr2, Ceacam20, Chgb, Chmp4b, Cirbp, Clec2e, Clec2h, Clic6, Cmpk2, Cmtm6, Cnppd1, Col3a1, Col6a1, Col6a2, Creb3l3, Ctnnb1,
Ctsh, Ctss, Ctsz, Cyba, Cym, Cyp2w1, Dab2, Ddx60, Defa24, Defa4, Defa5, Dnase1, Dsp, Dtx3l, Echs1, Eef1b2, Efhd2, Eif3f, Eif4a2, Eppk1, Eps8, Eps8l2, Eps8l3, Erbb3, Eva1a,
Fabp1, Fau, Fbp1, Fgf15, Folr1, Fuca1, G6pc1, Gbp10, Gbp2, Gbp3, Gbp6, Gbp7, Gbp8, Gip, Glb1, Gm10269, H2-T7, Rpl37rt, Ifit1bl1, Gm16409, GM19558, Gm3150, Gm3579, Gm4076, Ncoa4-ps,
Gns, Gpx1, Grina, Grn, Gsdmd, Gsto1, Gvin1, H19, H2-Aa, H2-D1, H2-Eb1, H2-T23, H2-T3, Hba-a2, Helz2, Herc6, Hexa, Hexb, Hmgcs2, Ifi35, Ifi44, Ifi47, Ifih1, Ifit1, Ifit2,
Ifit3, Ifitm1, Ifitm2, Ifitm3, Igtp, Iigp1, Irf1, Irf6, Irf7, Irf8, Irgm1, Irgm2, Isg15, Itm2b, Itm2c, Kdelr1, Lamp2, Lap3, Laptm4a, Laptm4b, Lct, Lect2, Lgals3bp, Lgals9, Lgmn,
Litaf, LOC100044627, Lratd2, Ly6e, Ly6a, Lypd8, Lztr1, Lzts3, Man2b1, Map1lc3b, Mep1a, Mertk, Misp, Mreg, Ms4a10, Mtm1, Muc13, Muc17, Mxd1, Naip1, Nmi, Npc1l1, Npl, Nrep, Nuak2,
Nudt4, Oas1a, Oas3, Oasl2, Ociad2, Olfm4, Pabpc1, Parp10, Parp12, Parp14, Parp9, Pck1, Pdzk1ip1, Perp, Pigr, Plaat3, Plac8, Pnp, Pnp2, Pnrc1, Prdm1, Prdx5, Psap, Psma5, Psmb10,
Psmb8, Psmb9, Psme1, Psme2, Pxdc1, Rab11fip5, Reg2, Reg3a, Reg3b, Reg3g, Renbp, Rfk, Rnase4, Rnaset2b, Rnf167, Rnf213, Ros1, Rpl10a, Rpl13, Rpl13a, Rpl17-ps9, Rpl18a, Rpl22, Rpl26, Rpl27a,
Rpl28, Rpl32, Rpl35, Rpl36a, Rpl37a, Rplp0, Rps10, Rps11, Rps21, Rps24, Rps27a, Rps27rt, Rps28, Rps29, Rps3a1, Rps5, Rps7, Rsad2, Rtp4, Samd9l, Samhd1, Saraf, Sat1, Sectm1b, Selenop,
Sema4g, Serping1, Shisa5, Slc28a2, Slc30a2, Slc31a1, Slc39a1, Slc40a1, Slc46a3, Slc7a9, Slc9a3, Slfn2, Smagp, Smpdl3a, Snx17, Sparcl1, Spint2, Spns2, Sqstm1, St3gal4, Stat1, Stra6l, Tap2, Tapbp, Tbk1,
Tdrp, Tent5a, Tgm2, Tgtp1, Tifa, Tlcd2, Tmbim6, Tmc4, Tmem140, Tmem176b, Tmem37, Tmem45b, Tmem51, Tnfsf10, Trafd1, Trim25, Tspan3, Tubb5, Uba7, Ubald2, Usp18, Vamp8, Vkorc1, Wars1, Xdh,
Xist, Zbp1, Znfx1

Down-regulated or lower (297):
1810009J06Rik, 1810065E05Rik, 2010003K11Rik, 2010106E10Rik, Atp5mj, Prss3b, Gpr15lg, Aadac, Abhd16a, Ace2, Aco2, Acot2, Acsl5, Actb, Actg1, Actg2, Agmat, Agr2, Ahcy, AI747448, Alad, Aldh1a1, Aldoa, Aldob, Alpi,
Amdhd2, Amy2a4, Anp32b, Apoa1, Apoa4, Apoo, Aqp8, Areg, Arhgdia, Ass1, Atp1b1, Atp5f1a, Atp5f1b, Atp5f1d, Atp5mc1, Atp5mc3, Atp5me, Atp5mk, Atp5pb, Atp5po, Atp6v1a, BC031181, Bglap2, Bpnt1, Bri3,
Bud31, C1qbp, Calm1, Calm2, Cbr1, Ccl25, Cct6a, Cdc34, Cdh17, Cdr2, Cel, Cela1, Cela2a, Cela3b, Cfl1, Chchd10, Chchd2, Cidec, Cisd3, Ckmt1, Clca4a, Clps, Coa3, Col18a1, Cox5a,
Cox5b, Cox6b1, Coxfa4, Cpa1, Cpa2, Cpb1, Crip1, Cs, Cstb, Ctrb1, Ctrl, Cubn, Cyb5b, Cyc1, Cycs, Cyp2d26, Cyp3a13, Cyp4f16, Dgat1, Dgat2, Dhrs11, Dmbt1, Dnah2, Dnajb11, Ech1,
Eef1a1, Eif5, Eif5a, Eno1b, Enpp3, Erdr1x, Exoc3l4, Fabp6, Fbp2, Flvcr1, Fth1, Ftl1, Gabarap, Gapdh, Get3, Gga2, Ghitm, Glrx5, Gm16374, GM19420, Gm6788, Gm9790, Gng12, Gnpda1, Gosr2,
Got1, Gpx4, Grhpr, Grpel1, Gsta1, Gsta2, Gstm3, Gstp1, Hbb-b1, Hint1, H2ac23, Hnrnpu, Hsp90b1, Hspa5, Hspa8, Hspd1, Idh1, Itm2a, Kdg4, Kpna2, Krt18, Krt19, Krt8, Lad1, Lamtor1,
Lbh, Ldha, Leap2, Lgals2, Lgals3, Lgals6, Lipa, LOC100504949, Lrrc59, Lsm3, Mamdc4, Maob, Mapk3, Mdh2, Me1, Mien1, Morf4l2, Mptx1, Mrfap1, Mrpl12, Mt1, Mt2, Mttp, Muc2, Myl9,
Myo1a, Ndrg1, Ndufa8, Ndufb5, Ndufb8, Ndufb9, Ndufc1, Ndufs3, Ndufv1, Ndufv2, Nipa2, Nme1, Nme2, Nox4, Oaz1-ps, Odc1, Papss1, Pcna, Pdcd6, Pebp1, Pepd, Pgam1, Pgk1, Phb2, Pitpna,
Pklr, Pkm, Plin3, Pnliprp1, Por, Ppia, Ppib, Prss1, Prss2, Prss3, Try5, Psmb3, Psmb5, Psmb6, Psmb7, Psmc5, Psmd14, Psmd8, Ptges3, Ptpmt1, Qdpr, Rab30, Ranbp1, Rbp2, Rcan1,
Reep6, Reg4, Retnlb, Rnase1, Rnf128, Rpl36al, Rpl7a, Rpl8, Rplp1, Rpn2, Sar1b, Scin, Sdhb, Sdhc, Sdhd, Sec13, Sec61g, Serp1, Serpinb6a, Slc16a6, Slc25a3, Slc25a5, Slc27a4, Slc2a2, Slc2a8,
Slc35b1, Slc39a4, Slc39a5, Slc39a8, Slc3a2, Slc7a7, Snhg12, Snx3, Snx8, Hyal5, Sprr2a1, Sprr2a2, Suclg1, Tagln, Tceal8, Tceal9, Tcp1, Tff3, Tfg, Timm13, Timm17a, Timm23, Tkfc, Tm4sf5, Tmem14c,
Tmigd1, Tmsb4x, Tpi1, Tspan13, Ttr, Uba52, Ubc, Ugt1a10, Ugt2b34, Ugt2b5, Uqcr11, Uqcrb, Uqcrc1, Uqcrc2, Uqcrfs1, Uqcrh, Vcp, Vdac1, Vdac2, Xpnpep1, Reg1, Zg16

Gene set: Aeromonas caviae_mouse_small intestine (neonatal)_GDS2552_microbe:166
Study: GDS2552
